# AB-13-HC37_0.01uM

Organism: Homo sapiens
Source: Harmonizome dataset NIBR DRUG-seq U2OS MoA Box Gene Expression Profiles
Set type: drug perturbation
Association: gene-drug perturbation associations by differential expression of gene following drug perturbation
Measurement: gene expression by RNA-seq

Dose=0.01uM, 2-{[4-(3-chloro-propoxy)-benzenesulfonyl]-(4-methoxy-benzyl)amino}-N-hydroxy-acetamide (Novartis, 9933062)

Increased expression (1):
PQBP1

Link: https://pubchem.ncbi.nlm.nih.gov/compound/9933062
